Organism: Homo sapiens
Source: Enrichr library L1000 Kinase and GPCR Perturbations
Set type: genes differentially expressed after knockdown, knockout, mutation or overexpression of the named gene
Resource: https://clue.io/

Up-regulated or higher (300):
FBXO40, ZKSCAN8, ZBTB25, RIMS3, SYT17, DAPK3, MYOM1, FBXO4, LHCGR, FAM13C, PYGO1, SAR1A, ITPA, ARFRP1, TMOD2, MAGEA8, ROCK1, TMEM248, AVPR1B, DHX15, MIOS, SCRN3, GSE1, LRTM1, RCHY1,
CPEB3, ACSF2, HNRNPA3P1, TFCP2L1, TLX2, MGAT4A, MRPL18, H2AC18, IMMT, CNGB3, SIAH1, H4C7, FXR2, PREPL, MLLT3, TCTN2, LOC100134713, ZC3H7A, AACS, RAB35, TAGLN3, RRP15, TRADD, FLAD1, OR3A2,
WRNIP1, RAB9BP1, SRC, TBX4, PHF3, MRTFA, STAMBPL1, HLA-DOA, TFAM, MSH4, NDUFAF5, H4C13, NEBL, RAB33A, TXLNG, SLC10A3, HSD17B12, PKD2L2, APOL2, BCL3, ADRA1A, MAP3K2, BPESC1, DAXX, GMPPB,
ZSCAN31, BCL2L1, ERCC5, LPL, EPHA7, HMBOX1, ATXN7L1, GCNT2, MAP1LC3C, THAP9, CDH18, PDE3B, CFAP46, IK, H1-10, MS4A5, TIMM10B, NDEL1, RPS14, MEAK7, NISCH, CREBZF, CPLANE2, GSTCD, LATS1,
NECTIN2, POLG, PNMA2, YWHAZ, OCA2, NEUROD4, C3orf36, SLC39A9, WDCP, ETAA1, SCRN1, PNRC1, MAU2, OLAH, FCN3, AP4E1, HSPB1, CWC25, LINS1, ZNF460, CTAGE1, MGC4859, POLR1F, OGFOD1, ZNF225,
LOC100499177, CHRNA10, GABPA, EYA1, SPAG6, SNHG3, SNTG2, LOC1720, ABCC3, PDE6C, PTPN21, NIPAL2, SYCE1L, PBXIP1, TRGV5, DPP6, AFAP1, PTK6, OGFOD2, ACKR1, AKT2, SNRNP70, RPP14, MYBBP1A, MT4,
CCDC144A, MCF2L2, STAT1, LMAN1, H2AC17, MCM3AP-AS1, KLF6, GNG4, B3GNT4, TIGD6, DOCK5, ZNF141, BRD8, HMG20A, HYAL4, HLX, ZFPL1, KCNA1, RAB27A, NEO1, VAV3, HERC2P3, GNL3L, PADI1, TMA7,
ECE1, PIK3C3, AP1S2, P2RX5, ADARB2, TULP2, PRKD3, SAA3P, ZSCAN16, CDKL3, ZFP69B, EMC9, PRELID3A, H3C11, DND1, TOX, DKFZP547G183, MINDY2, USP22, NDUFB4, OR7A5, GNRH1, TRPC5, GP5, NOP14-AS1,
ZNF287, ZNF780B, MXD1, PDCD5, DDRGK1, LMTK2, SPATA6, NOP16, OR1E1, TBC1D22B, CTC1, CAB39, TBL3, HDAC6, TTTY15, TUBGCP5, JPH2, ZYX, DNAAF1, TUBBP5, BRCC3, HEMK1, FDFT1, TBC1D19, LINC00837,
LIG3, PURG, KCNMB2, NPHS2, CEP135, SLC66A3, GNAS, INHBE, PIK3R3, RPF1, IDI2-AS1, RAP1GAP2, FBXL18, CD151, ERC1, PVRIG, FBXO21, NXF3, PCMT1, SLC48A1, TIMM17A, ARK2N, LOC644450, PIM2, PSORS1C1,
EEF1AKMT2, MRPL19, TRMO, EPB41L4A, KLF2, DDX18, COBL, PLLP, KIAA0232, TACC2, ZNF391, PCTP, OVOL2, CEBPZ, UTP14A, HERC2, USP16, PSMD9, KIDINS220, SLC25A31, SAMD9, GTPBP3, TPTE, AURKC, IKZF1,
NR2C2, MAL, GPR85, TBCE, BBS7, FBXL8, USP18, LIG4, RASIP1, LTF, RAVER2, C1orf35, RIPOR2, H2BC15, MCM3AP, GUCA1B, HES2, ANXA2, ATP6V0E1, EXOC2, APOOL, DLX4, UNC5C, UGGT1, AGGF1

Down-regulated or lower (300):
CHPF2 ESPL1 AP1AR PCDHB3 ADCY1 UBB TCL6 PRRG1 GBE1 MICALL1 VCX2 INO80D HCRTR1 SLC26A1 MRPL22 MRNIP SLC26A4 EDA2R NDUFV2 CNOT8 CIC LOC729799 IL4 CD160 BARX2
CCDC70 SMC5 MRTO4 MLL4 MGAT3 GFI1 OR7C2 PEX3 HPCA RBP3 KIAA1654 MED4 GHRH CD44 APC SZT2 PPARA CLEC16A CETN1 FANCE MAP3K10 BIRC5 IRF2 ACTR5 BRS3
LINC00328 MMP27 GPR25 MATN4 KIF25-AS1 LHX5 BEGAIN KIF15 GMEB1 GDF15 PPP4R3B SEMA6D CACNA1E LIM2 UNC45A KCNJ14 SIX5 TRPC7 DLGAP2 HOXA3 SNIP1 TCL1A SLC38A7 SLC33A1 ATRN
YJU2B ASF1A NAA16 SAXO6 TRIM33 RPS10 IL3 TCEAL1 MARCHF7 RRH STK11 RSPH6A PTGDR PRKRA INPP5J COLQ ROBO4 KLRD1 TRPA1 FGF23 CALML3 CUEDC2 ST3GAL2 DPF3 GSN-AS1
GAPDH E2F1 GPR3 TMBIM4 NFAT5 RFC1 CYP2C19 SPART CCDC40 C10orf88 NRDE2 PSMA1 ACE KXD1 NPAP1 OGG1 HTT CTPS2 INVS TRIM48 HLA-C EPB41L1 GOLGA8G GFOD3P GALK1
IFNA17 DNAJC22 GJB4 CCL17 ARMC1 ZBTB43 KCNH6 HADH RPL27 TRIM17 ARR3 GJB1 DUSP9 COL3A1 ZP2 ATP7B EYA2 UBE2I OR1F2P GPR75 TNK2 TNFSF11 PLXNB1 MTO1 UBE3A
GDF11 CCKAR PRUNE1 KLRC4 ITGA2 SERPINI2 CYP3A43 SMPD1 LINC03124 NOS1AP NCAPD3 SYNGR3 CRYGC ZNF322P1 SEMA4A GCGR LSG1 FAM182A CLK3 TUBB1 TRMU AMELY RAI14 PTGER1 INTS1
LOC100287483 CEACAM21 KCNAB3 GZMH FCGRT ASMT TOLLIP TOMM40 RNF208 RPL41 EPO ACOT11 LOC100130741 ENOPH1 LRRC8E ZMIZ2 NEMP1 LTK CAMSAP2 ZFP37 IQSEC2 TPGS2 CSN2 BAG6 CTDSPL
CDK5R1 RGS14 NUP54 KDM4C MYH15 IL2 CCDC102B MORC1 VIM TNK1 NEURL1 DERL2 CHST12 TSKS RND1 DTNB FSHB SLC22A8 RNH1 PARVB IRF5 QPCTL CASP4 IRF3 CEACAM3
ZHX3 DENND2A FGF7 GAS8-AS1 EXOC6B ANXA13 IGHG1 MAGEC2 INTS8 PLEKHB1 RADX LOC100129648 CCDC69 SH3BGRL3 MYH6 DCLRE1B MAP6D1 RHEB SYT5 CYP2A13 MORN1 RPIA NTSR1 KIF3B WWC3
MICOS10P1 TBX2 BUD31 FOXN1 BRD7P3 SCG2 SDK2 PDX1 NCBP3 HYDIN FKBP4 LRIT1 FUT5 NDUFS4 AGAP1 CUL7 PSMD2 ARAF CHRNE CMKLR2 SNTB2 SCNN1D OR12D2 ASIC4 ZNF358
KRT8P12 RERE EXTL3 BEAN1 LYPD1 MFAP3L AP1B1 CRTC1 CES1P1 KIR2DL5A LINC01963 SPRY4 KCNG2 GBP1 CLEC2D ABHD4 SDHAF3 LOC80054 DEF8 RANBP1 DIAPH1 RPS4X EVPL CACNA1I IQCE

Gene set: PDK1 knockdown 96h HCC515
